Organism: Homo sapiens
Source: Harmonizome dataset NIBR DRUG-seq U2OS MoA Box Gene Expression Profiles
Set type: drug perturbation
Association: gene-drug perturbation associations by differential expression of gene following drug perturbation
Measurement: gene expression by RNA-seq

Increased expression (20):
- RPS9 (ribosomal protein S9)
- CIAO2B (cytosolic iron-sulfur assembly component 2B)
- LGALS1 (galectin 1)
- NDUFB7 (NADH:ubiquinone oxidoreductase subunit B7)
- COX8A (cytochrome c oxidase subunit 8A)
- RPLP2 (ribosomal protein lateral stalk subunit P2)
- SNRPD2 (small nuclear ribonucleoprotein D2 polypeptide)
- ENAM (enamelin)
- NDUFA11 (NADH:ubiquinone oxidoreductase subunit A11)
- BLVRB (biliverdin reductase B)
- TMEM258 (transmembrane protein 258)
- DHPS (deoxyhypusine synthase)
- CENPM (centromere protein M)
- LSM7 (LSM7 homolog, U6 small nuclear RNA and mRNA degradation associated)
- NDUFB9 (NADH:ubiquinone oxidoreductase subunit B9)
- RPLP1 (ribosomal protein lateral stalk subunit P1)
- TLN2 (talin 2)
- RPS14 (ribosomal protein S14)
- CDC20 (cell division cycle 20)
- RPS26 (ribosomal protein S26)

Gene list: OA-74-FH10_0.1uM
Dose=0.1uM, Losartan Carboxaldehyde, Cyclooxygenase-2 Inhibitors;Angiotensin AT1 Antagonists targeting AGTR1, PTGS2 (Novartis, 9802264)
Link: https://pubchem.ncbi.nlm.nih.gov/compound/9802264
